tyrphostin-A9
Homo sapiens, Harmonizome dataset LINCS L1000 CMAP Chemical Perturbation Consensus Signatures

Set type: small molecule perturbation
Association: gene-small molecule associations by differential expression of gene following small molecule perturbation
Measurement: gene expression by L1000 assay

Increased expression (1):
SHMT2
